Organism: Mus musculus
Source: Enrichr library SysMyo Muscle Gene Sets
Set type: genes differentially expressed in disease samples or models against controls
Resource: http://sys-myo.rhcloud.com/

Down-regulated or lower (222):
Bri3, Stard10, Atf5, Dusp23, Fzd9, Rab12, Pdk2, Gatd3a, Gcdh, Mfn1, Mef2d, Trp53inp2, Maf1, Adamtsl4, Bckdha, Acadvl, Cc2d1b, Ppp1r27, Nabp2, Psmd3, Myl2, St3gal3, Art5, Pde8a, Fgfrl1,
Mlf2, Plxdc1, Hadh, Ankrd28, Dusp6, Gaa, Csrp3, Zfp423, Lamtor4, Ttc7b, Mrpl28, Scn1b, Scn4b, Rab11fip5, Rbck1, Pdlim1, Myh2, Ak1, Myl3, Ggnbp1, Suds3, Rcan2, H4c8, Crym, Pdk4,
Hspa1l, Mid1ip1, Neurl2, Dmp1, Snta1, Tst, Clptm1l, Ubxn1, Morn2, Pim3, Akr7a5, Lmod2, Pfkl, Trappc9, Sqstm1, Prkaca, Eef1a2, Syvn1, Zfp703, Fahd2a, Myoz2, Rab3a, Sncg, Ndrg2, Lamtor3,
Arf5, Acat2, Abca8a, Bdh1, Pcbp4, R3hdm4, Acadsb, Synpo, Nrap, Npr2, Agpat2, Tcta, Slc27a1, P3h2, Mapre3, Sdhaf1, Coasy, Dhx9, Slc25a20, Hspb7, 2310061I04Rik, Ppa1, Acacb, Sdhc, Selenbp1,
Ankrd50, Ptpn3, Fcor, Ctdsp1, Thbs4, Serf2, Coq8a, Dipk1b, Khdrbs3, Myh7, Mybpc1, Antkmt, Cox8b, Aip, Aacs, Inpp5a, Mipep, Tpm2, Get3, Lmcd1, Myom3, Hadha, Col15a1, Copz1, S100a1,
Aars1, Mettl14, Foxo4, Lpl, Asb2, Aamp, Adprhl1, Ppp6r3, Nfe2l1, Ldhb, Smg7, Pla2g12a, Mylk2, Prdx5, Aox1, Flnc, Nol3, Acaca, Dgat1, Egln3, Plin5, Guk1, Bag3, Ddx42, Dgat2,
Ipo13, Apmap, Fiz1, Fndc5, Pank1, Klhl22, Actn2, Tacc2, Maged1, Ywhae, Prune1, Oplah, Myl12a, Elovl6, Hspbp1, Pnkd, Ivd, Ankrd2, Casc3, Por, Dnajb2, Mb, Mapkapk2, Smtnl1, Dync1h1,
Evc, Adi1, Upf1, Gypc, Carhsp1, Bckdhb, Xab2, Tnni1, Slc25a1, Eif2b4, Orm1, G0s2, Atp6v0b, Cox7a1, Tbcb, Psmb7, Mgst3, Ephx2, Taldo1, Cox6a2, Idh2, Sdr39u1, Ndufa8, Ttc33, Strip1,
Ca14, Fxyd6, Atp2a2, Dpcd, Tnnt1, Fxr2, Ogdh, Ubr4, Acads, Supt6, Cluh, Cox7a2l, Txn2, Npepl1, Lynx1, Ctsd, Retsat, Usp13, Bckdk, Dhrs11, Dctn1, Mccc1

Gene set: MGS1398 Murine muscle 4 post treatment TLR4 agonist GLA v control PBS treated GSE43373
Study: GSE43373
